Organism: Homo sapiens
Source: Enrichr library LINCS L1000 Chem Pert
Set type: genes differentially expressed after treatment with a drug or compound
Resource: https://clue.io/

Up-regulated or higher (116):
- NAP1L1 (nucleosome assembly protein 1 like 1)
- KIRREL1 (kirre like nephrin family adhesion molecule 1)
- DPM2 (dolichyl-phosphate mannosyltransferase subunit 2, regulatory)
- CALY (calcyon neuron specific vesicular protein)
- TAF1A (TATA-box binding protein associated factor, RNA polymerase I subunit A)
- ATXN10 (ataxin 10)
- ATF7IP (activating transcription factor 7 interacting protein)
- DUOX2 (dual oxidase 2)
- ZNF862 (zinc finger protein 862)
- ARID5B (AT-rich interaction domain 5B)
- RAB11B (RAB11B, member RAS oncogene family)
- RAD50 (RAD50 double strand break repair protein)
- KIF2A (kinesin family member 2A)
- CLDN7 (claudin 7)
- ATP2C1 (ATPase secretory pathway Ca2+ transporting 1)
- AURKA (aurora kinase A)
- DCAF11 (DDB1 and CUL4 associated factor 11)
- ERBB3 (erb-b2 receptor tyrosine kinase 3)
- BTG1 (BTG anti-proliferation factor 1)
- CYP1A2 (cytochrome P450 family 1 subfamily A member 2)
- G3BP2 (G3BP stress granule assembly factor 2)
- GNB1L (G protein subunit beta 1 like)
- CASP6 (caspase 6)
- RFC5 (replication factor C subunit 5)
- ITGB5 (integrin subunit beta 5)
- HSP90B1 (heat shock protein 90 beta family member 1)
- SULT1E1 (sulfotransferase family 1E member 1)
- ZNF821 (zinc finger protein 821)
- C2CD2L (C2CD2 like)
- CEP104 (centrosomal protein 104)
- DHRS7 (dehydrogenase/reductase 7)
- KIF18B (kinesin family member 18B)
- POU5F1P4 (POU class 5 homeobox 1 pseudogene 4)
- LRTM1 (leucine rich repeat transmembrane protein 1)
- TSPOAP1 (TSPO associated protein 1)
- BMP1 (bone morphogenetic protein 1)
- DVL1 (dishevelled segment polarity protein 1)
- EMC7 (ER membrane protein complex subunit 7)
- NCR3 (natural cytotoxicity triggering receptor 3)
- FOSL1 (FOS like 1, AP-1 transcription factor subunit)
- CEP85 (centrosomal protein 85)
- OLFML2B (olfactomedin like 2B)
- APOC1 (apolipoprotein C1)
- PMAIP1 (phorbol-12-myristate-13-acetate-induced protein 1)
- CDC45 (cell division cycle 45)
- ZXDC (ZXD family zinc finger C)
- CYLD (CYLD lysine 63 deubiquitinase)
- CARMIL1 (capping protein regulator and myosin 1 linker 1)
- ZNF83 (zinc finger protein 83)
- CFH (complement factor H)
- PRG4 (proteoglycan 4)
- CYSLTR2 (cysteinyl leukotriene receptor 2)
- ARL2BP (ARF like GTPase 2 binding protein)
- DYNC1LI1 (dynein cytoplasmic 1 light intermediate chain 1)
- GPC1 (glypican 1)
- DEFB1 (defensin beta 1)
- HSPA13 (heat shock protein family A (Hsp70) member 13)
- MTERF3 (mitochondrial transcription termination factor 3)
- ATF4 (activating transcription factor 4)
- AGRN (agrin)
- ITPKC (inositol-trisphosphate 3-kinase C)
- NBR1 (NBR1 autophagy cargo receptor)
- CBLL1 (Cbl proto-oncogene like 1)
- PNLIPRP2 (pancreatic lipase related protein 2 (gene/pseudogene))
- ITGB4 (integrin subunit beta 4)
- BSPRY (B-box and SPRY domain containing)
- NTRK2 (neurotrophic receptor tyrosine kinase 2)
- ZXDB (zinc finger X-linked duplicated B)
- PSMA7 (proteasome 20S subunit alpha 7)
- KRT10 (keratin 10)
- CD93 (CD93 molecule)
- ADRA1A (adrenoceptor alpha 1A)
- BTNL2 (butyrophilin like 2)
- ACAA2 (acetyl-CoA acyltransferase 2)
- LBR (lamin B receptor)
- PPAN (peter pan homolog)
- SLC25A46 (solute carrier family 25 member 46)
- LAP3 (leucine aminopeptidase 3)
- JAK3 (Janus kinase 3)
- ADAM20 (ADAM metallopeptidase domain 20)
- CCND2 (cyclin D2)
- SYTL2 (synaptotagmin like 2)
- WWC2 (WW and C2 domain containing 2)
- MEIS3P1 (Meis homeobox 3 pseudogene 1)
- ARMC1 (armadillo repeat containing 1)
- ARL8B (ARF like GTPase 8B)
- CAPN3 (calpain 3)
- IGHM (immunoglobulin heavy constant mu)
- ATP6V0A2 (ATPase H+ transporting V0 subunit a2)
- NR2F6 (nuclear receptor subfamily 2 group F member 6)
- DOCK6 (dedicator of cytokinesis 6)
- CORO1A (coronin 1A)
- ITGB3 (integrin subunit beta 3)
- RRP1B (ribosomal RNA processing 1B)
- PTK2B (protein tyrosine kinase 2 beta)
- MTMR7 (myotubularin related protein 7)
- PCGF1 (polycomb group ring finger 1)
- CLEC16A (C-type lectin domain containing 16A)
- TMEM258 (transmembrane protein 258)
- CDK10 (cyclin dependent kinase 10)
- RECK (reversion inducing cysteine rich protein with kazal motifs)
- APMAP (adipocyte plasma membrane associated protein)
- DICER1 (dicer 1, ribonuclease III)
- OAT (ornithine aminotransferase)
- NOSIP (nitric oxide synthase interacting protein)
- KLHL21 (kelch like family member 21)
- NREP (neuronal regeneration related protein)
- COPZ1 (coat protein complex I subunit zeta 1)
- ARSD (arylsulfatase D)
- MAP2K2 (mitogen-activated protein kinase kinase 2)
- GUF1 (GTP binding elongation factor GUF1)
- MAPKAPK2 (MAPK activated protein kinase 2)
- RARB (retinoic acid receptor beta)
- ST3GAL6 (ST3 beta-galactoside alpha-2,3-sialyltransferase 6)
- BTF3P11 (basic transcription factor 3 pseudogene 11)
- ANKRD12 (ankyrin repeat domain 12)

Down-regulated or lower (84):
- PDE4DIP (phosphodiesterase 4D interacting protein)
- BEND5 (BEN domain containing 5)
- TDRD3 (tudor domain containing 3)
- ASS1 (argininosuccinate synthase 1)
- AMACR (alpha-methylacyl-CoA racemase)
- LDLRAP1 (low density lipoprotein receptor adaptor protein 1)
- GINS2 (GINS complex subunit 2)
- MYO10 (myosin X)
- ARHGAP26 (Rho GTPase activating protein 26)
- DKK4 (dickkopf Wnt signaling pathway inhibitor 4)
- RLBP1 (retinaldehyde binding protein 1)
- ADCY2 (adenylate cyclase 2)
- NGRN (neugrin, neurite outgrowth associated)
- NUDT7 (nudix hydrolase 7)
- EPHX2 (epoxide hydrolase 2)
- CNOT6 (CCR4-NOT transcription complex subunit 6)
- TXNRD1 (thioredoxin reductase 1)
- BRF1 (BRF1 general transcription factor IIIB subunit)
- MEAK7 (MTOR associated protein MEAK7)
- AAK1 (AP2 associated kinase 1)
- RFX1 (regulatory factor X1)
- ESRRG (estrogen related receptor gamma)
- CLEC7A (C-type lectin domain containing 7A)
- B4GALT7 (beta-1,4-galactosyltransferase 7)
- SMNDC1 (survival motor neuron domain containing 1)
- APOE (apolipoprotein E)
- ATP6V1D (ATPase H+ transporting V1 subunit D)
- FYN (FYN proto-oncogene, Src family tyrosine kinase)
- PGM1 (phosphoglucomutase 1)
- CHM (CHM Rab escort protein)
- ZKSCAN5 (zinc finger with KRAB and SCAN domains 5)
- EAF2 (ELL associated factor 2)
- BHLHE40 (basic helix-loop-helix family member e40)
- CRYZ (crystallin zeta)
- CNOT4 (CCR4-NOT transcription complex subunit 4)
- RADX (RPA1 related single stranded DNA binding protein, X-linked)
- HBB (hemoglobin subunit beta)
- MBOAT7 (membrane bound acylglycerophosphatidylinositol O-acyltransferase MBOAT7)
- XBP1 (X-box binding protein 1)
- DOP1A (DOP1 leucine zipper like protein A)
- EHBP1 (EH domain binding protein 1)
- LAPTM4A (lysosomal protein transmembrane 4 alpha)
- ATP6V0C (ATPase H+ transporting V0 subunit c)
- CDC25B (cell division cycle 25B)
- AOX1 (aldehyde oxidase 1)
- HLA-DRA (major histocompatibility complex, class II, DR alpha)
- JADE2 (jade family PHD finger 2)
- LSM14A (LSM14A mRNA processing body assembly factor)
- ADGRE5 (adhesion G protein-coupled receptor E5)
- ATN1 (atrophin 1)
- KRT31 (keratin 31)
- CLN3 (CLN3 lysosomal/endosomal transmembrane protein, battenin)
- KDSR (3-ketodihydrosphingosine reductase)
- ITCH (itchy E3 ubiquitin protein ligase)
- ASMT (acetylserotonin O-methyltransferase)
- C2 (complement C2)
- ATP2B1 (ATPase plasma membrane Ca2+ transporting 1)
- TFAP2A (transcription factor AP-2 alpha)
- DNAI2 (dynein axonemal intermediate chain 2)
- CDK5R1 (cyclin dependent kinase 5 regulatory subunit 1)
- SPAG7 (sperm associated antigen 7)
- HNF4A (hepatocyte nuclear factor 4 alpha)
- FAM114A2 (family with sequence similarity 114 member A2)
- CDK5 (cyclin dependent kinase 5)
- GPD2 (glycerol-3-phosphate dehydrogenase 2)
- FSD1 (fibronectin type III and SPRY domain containing 1)
- CD3E (CD3 epsilon subunit of T-cell receptor complex)
- PRRC2C (proline rich coiled-coil 2C)
- STX1A (syntaxin 1A)
- KEAP1 (kelch like ECH associated protein 1)
- GNAT1 (G protein subunit alpha transducin 1)
- CCL17 (C-C motif chemokine ligand 17)
- ATP6V0E1 (ATPase H+ transporting V0 subunit e1)
- PTPN6 (protein tyrosine phosphatase non-receptor type 6)
- CRIPT (CXXC repeat containing interactor of PDZ3 domain)
- CUL4B (cullin 4B)
- CSGALNACT2 (chondroitin sulfate N-acetylgalactosaminyltransferase 2)
- EIF5A (eukaryotic translation initiation factor 5A)
- NALF2 (NALCN channel auxiliary factor 2)
- PRPF18 (pre-mRNA processing factor 18)
- DDX17 (DEAD-box helicase 17)
- DNTTIP2 (deoxynucleotidyltransferase terminal interacting protein 2)
- STAT3 (signal transducer and activator of transcription 3)
- PTPRC (protein tyrosine phosphatase receptor type C)

Set: CPC006 MDST8 6H-chaetocin-0.08
